# Daptomycin_NCI-H23

Organism: Homo sapiens
Source: Harmonizome dataset Tahoe Therapeutics Tahoe 100M Perturbation Atlas
Set type: drug perturbation
Association: gene-drug perturbation associations by differential expression of gene following drug perturbation
Measurement: gene expression by RNA-seq

Daptomycin perturbation in NCI-H23 cell line (Tahoe Therapeutics)

Increased expression (100):
AKAP12, MKI67, NPM1, THSD4, SRRM2, STAT1, CALM2, TPM3, ERRFI1, ADAR, UBC, TOP2A, PPP6R3, EEF2, AFF3, STAU1, TRIO, VCL, SYNE2, GNB1, AHNAK, CANX, PUM2, EEF1A1, ERC1,
EIF2AK2, HSP90B1, STK4, BIRC2, NF1, PDE4D, DSPP, PTPN11, CTTN, RAB10, CAPRIN1, HSPA5, MACF1, UBR4, TM4SF1, CAVIN1, ANO6, NUP153, TRIP12, ASPM, TNPO3, PTPRN2, YES1, HSPA8, BRAF,
ZNF217, PDIA4, SINHCAF, KDM3A, SPTBN1, SFPQ, KPNA4, MDM2, IFI6, HMGA2, SCD, SETX, ITGB1, MAPK8, SIPA1L1, KCMF1, PARP14, PATJ, EIF4B, NCAPH, ZFAND3, DOCK5, SMG1, HIVEP2, C1orf159,
AP3B1, ZC3HAV1, PRPF8, ICAM1, FAF1, UAP1, AGO3, ACTN1, RNF213, BZW1, TOP2B, SMURF2, NCAPG2, IL6ST, IQGAP1, TLN1, OSMR, RBBP6, TEAD1, HUWE1, GON4L, MOB1A, TPM4, NUSAP1, GNAI3

Decreased expression (100):
- TMSB10 (thymosin beta 10)
- PABPC1 (poly(A) binding protein cytoplasmic 1)
- TFPI2 (tissue factor pathway inhibitor 2)
- RPLP1 (ribosomal protein lateral stalk subunit P1)
- EGR1 (early growth response 1)
- RPL35A (ribosomal protein L35a)
- KTN1 (kinectin 1)
- HSP90AB1 (heat shock protein 90 alpha family class B member 1)
- MT2A (metallothionein 2A)
- GAPDH (glyceraldehyde-3-phosphate dehydrogenase)
- VIM (vimentin)
- ATP1B3 (ATPase Na+/K+ transporting subunit beta 3)
- TPI1 (triosephosphate isomerase 1)
- RPS21 (ribosomal protein S21)
- YBX1 (Y-box binding protein 1)
- TPM2 (tropomyosin 2)
- RPS19 (ribosomal protein S19)
- POTEF (POTE ankyrin domain family member F)
- RPS27 (ribosomal protein S27)
- RPL23 (ribosomal protein L23)
- RPS29 (ribosomal protein S29)
- PTMA (prothymosin alpha)
- RPL12 (ribosomal protein L12)
- PCBP2 (poly(rC) binding protein 2)
- RPL9 (ribosomal protein L9)
- RPL31 (ribosomal protein L31)
- FTL (ferritin light chain)
- RPS15 (ribosomal protein S15)
- LDHB (lactate dehydrogenase B)
- RPS4X (ribosomal protein S4 X-linked)
- RPS8 (ribosomal protein S8)
- RPL26 (ribosomal protein L26)
- EIF5B (eukaryotic translation initiation factor 5B)
- HMGA1 (high mobility group AT-hook 1)
- PFN1 (profilin 1)
- RPL36 (ribosomal protein L36)
- HSP90AA1 (heat shock protein 90 alpha family class A member 1)
- HNRNPA2B1 (heterogeneous nuclear ribonucleoprotein A2/B1)
- RPL8 (ribosomal protein L8)
- RPL37A (ribosomal protein L37a)
- RPS10 (ribosomal protein S10)
- ATP5F1E (ATP synthase F1 subunit epsilon)
- RPS3 (ribosomal protein S3)
- HSPD1 (heat shock protein family D (Hsp60) member 1)
- EIF4A1 (eukaryotic translation initiation factor 4A1)
- TUBA1B (tubulin alpha 1b)
- SEPTIN7 (septin 7)
- WSB1 (WD repeat and SOCS box containing 1)
- YBX3 (Y-box binding protein 3)
- MYL12B (myosin light chain 12B)
- RPL19 (ribosomal protein L19)
- RPL32 (ribosomal protein L32)
- RPL37 (ribosomal protein L37)
- SLC2A3 (solute carrier family 2 member 3)
- NACA (nascent polypeptide associated complex subunit alpha)
- PKM (pyruvate kinase M1/2)
- RPL34 (ribosomal protein L34)
- RPLP0 (ribosomal protein lateral stalk subunit P0)
- RPL28 (ribosomal protein L28)
- RTN4 (reticulon 4)
- RAN (RAN, member RAS oncogene family)
- IMMP2L (inner mitochondrial membrane peptidase subunit 2)
- RPL27 (ribosomal protein L27)
- RPL7 (ribosomal protein L7)
- RPL5 (ribosomal protein L5)
- RPS14 (ribosomal protein S14)
- ACTG1 (actin gamma 1)
- RPS20 (ribosomal protein S20)
- SLC25A3 (solute carrier family 25 member 3)
- TAX1BP1 (Tax1 binding protein 1)
- ATP5F1B (ATP synthase F1 subunit beta)
- S100A11 (S100 calcium binding protein A11)
- SEC61G (SEC61 translocon subunit gamma)
- CCT6A (chaperonin containing TCP1 subunit 6A)
- RPS23 (ribosomal protein S23)
- LAMTOR5 (late endosomal/lysosomal adaptor, MAPK and MTOR activator 5)
- RPS6 (ribosomal protein S6)
- YWHAB (tyrosine 3-monooxygenase/tryptophan 5-monooxygenase activation protein beta)
- AGAP1 (ArfGAP with GTPase domain, ankyrin repeat and PH domain 1)
- RPL18 (ribosomal protein L18)
- RPS17 (ribosomal protein S17)
- TUBB4B (tubulin beta 4B class IVb)
- LUC7L3 (LUC7 like 3 pre-mRNA splicing factor)
- GSTP1 (glutathione S-transferase pi 1)
- RPLP2 (ribosomal protein lateral stalk subunit P2)
- NAP1L1 (nucleosome assembly protein 1 like 1)
- ATXN1 (ataxin 1)
- PRRC2C (proline rich coiled-coil 2C)
- VDAC1 (voltage dependent anion channel 1)
- PABPN1 (poly(A) binding protein nuclear 1)
- RPL27A (ribosomal protein L27a)
- RPL11 (ribosomal protein L11)
- CALD1 (caldesmon 1)
- GBE1 (1,4-alpha-glucan branching enzyme 1)
- SRSF11 (serine and arginine rich splicing factor 11)
- UQCRB (ubiquinol-cytochrome c reductase binding protein)
- LOC112694756 (uncharaterized LOC112694756)
- RBM25 (RNA binding motif protein 25)
- RPL35 (ribosomal protein L35)
- UBXN4 (UBX domain protein 4)
